Organism: Homo sapiens
Source: CM4AI KOLF21J CRISPRi Gene Perturbation Atlas, Harmonizome

Up-regulated genes (262):
ABCA13, ABCC9, ABHD8, ABL2, ACSM1, ADAM10, ANKRD33, ANKRD61, APBA3, AQP3, ARHGEF12, ARMS2, ARSF, ART4, ASAH2, ASCL5, ATP10B, ATP13A4, ATPAF1, BAHCC1, BMP5, BRWD3, BSND, BTBD7, C11orf87,
C2orf78, C2orf80, CAB39L, CACNG1, CARMIL3, CBFA2T3, CBFB, CCDC120, CCDC125, CCDC175, CCDC68, CCR9, CD1D, CD200R1L, CD300LF, CD48, CD8A, CDHR5, CDKL3, CDKN2B, CEP290, CFAP184, CFAP61, CFI, CFLAR,
CHIT1, CHRNG, CHST2, CIMAP1D, CLDN6, CLEC14A, CLIC2, CLIC5, CNDP1, CNTNAP3C, COL22A1, COX7A1, CPO, CPSF4L, CPZ, CRYBB2, CSTL1, CTF1, CTRB1, CXCL2, CXorf58, CYP2C19, CYP2E1, CYP4Z1, DCTN4,
DENND6B, DEUP1, DNAAF9, DNAJB13, DRC12, DUXB, ELL3, EPHB3, EPOP, EPX, EQTN, F2, F2RL3, FABP12, FADS6, FAM131C, FAM177B, FBXO30, FCMR, FFAR4, FGF16, FGF4, GABRR3, GAGE10, GARIN1A,
GATA5, GBP3, GMNC, GOLGA7B, GOLGA8M, GPR151, GPR37L1, GPR55, GRIN2C, GRIN3A, GSDMB, GSTA1, HDAC10, HDC, HFM1, HIKESHI, HPGDS, HRG, HS2ST1, HSD17B1, HSPA12A, HTR1B, IFIT2, IGF2, IL16,
IL5, IL5RA, IQCH, ISM2, ITIH2, IZUMO3, KBTBD8, KCNC2, KCNJ2, KCNS1, KIF4B, KLHL24, KLHL3, KLK11, KLK3, KRTAP5-11, LATS1, LRRC61, LYL1, MAJIN, MAP3K19, MAP7D2, MEIS2, MESP1, MGP,
MIER1, MLPH, MNX1, MROH5, MXD1, MYH6, MYL3, NANOS3, NCF2, NKPD1, NT5C1B, NUPR1, NXPE1, NYX, OPRL1, OPTC, OR1L8, OR2A14, OR6A2, OTOF, P2RY8, PCDHGB2, PCDHGB5, PDC, PDE1B,
PHACTR1, PIWIL3, PLCXD3, PLGLB1, PLPP4, PLVAP, POFUT2, POPDC2, POSTN, POTEF, POU3F2, POU5F1B, PRR18, PSD2, PTPRQ, PURG, PVALB, RAD51AP2, RASGRF1, REP15, RHOJ, RTEL1, RTP3, RXRG, S100A5,
S100G, S100Z, SAP25, SAPCD1, SCN1B, SELENOO, SERPINA10, SERTM1, SGCG, SIRPD, SLC17A3, SLC22A10, SLC22A6, SLC25A21, SLC34A1, SLC39A5, SLC46A2, SLC7A7, SLX1A, SNRNP35, SOCS3, SOFU1, SOX30, SPINT3, SULT1C2,
SUSD2, TAMALIN, TBC1D26, TCF21, TCHH, TEX53, TGM3, THEM6, TMEM255A, TMIGD2, TMIGD3, TMPPE, TMPRSS3, TMPRSS4, TNKS2, TNR, TPPP3, TRIM16, TRIM72, TRPV2, TSNAXIP1, TULP3, UBE2H, UPB1, UPK3B,
USP9X, UTS2, WDFY3, XCL1, XDH, ZC4H2, ZFP30, ZNF232, ZNF442, ZNF830, ZNF831, ZNF98

Silenced gene: TMEM143
